Organism: Mus musculus
Source: Enrichr library Gene Perturbations from GEO
Set type: genes differentially expressed after knockdown, knockout, mutation or overexpression of the named gene
Resource: http://www.ncbi.nlm.nih.gov/geo/

Up-regulated or higher (395):
1600014C23Rik, 1700003E16Rik, 1700008A07Rik, 1700008O03Rik, 1700017G19Rik, 1700128E19Rik, 1810009J06Rik, 2210411G17Rik, 2310021N16Rik, 2610027F03Rik, 4930404H11Rik, 4930408O17Rik, 4930433I11Rik, 4930447A16Rik, 4930449I04Rik, 4930478P22Rik, 4930480K23Rik, 5730405A10Rik, 5930427J20Rik, 6330437I11Rik, 6430519N07RIK, 6430584L05Rik, 6720422M22Rik, 9430012M22Rik, A1300008O04Rik,
A1cf, A230081H15Rik, A330008L17Rik, Ccr9, Acot5, Adamts8, Adgrd1, Adgre4, AF251705, AI835735, Aire, Akr1c6, Aldh1a2, Alox15, Amn, Ankle1, Ankrd2, Aplnr, Apoa4, Aqp6, Aqp7, Asphd1, B3galt5, B930025P03Rik, Batf,
BC049635, Bcl2a1b, Bcl2a1c, Bglap, Birc5, Bst1, C030014L02, C130050O18Rik, C330026N13Rik, C4b, Cabp2, Calca, Calhm6, Camp, Ccdc87, Ccl12, Ccl17, Ccl2, Ccl3, Ccl4, Ccl5, Ccl6, Ccl7, Ccl8, Ccl9,
Ccna2, Ccr5, Cd14, Cd2, Cd209b, Cd209d, Cd209f, Cd209g, Cd300lf, Cd33, Cd52, Cd72, Cdca5, Cdh16, Cela3b, Cenpf, Ces2b, Ces5a, Ch25h, Chil3, Chil6, Ciita, Ckap2l, Clec4d, Clec4e,
Clec7a, Clhc1, Col10a1, Col28a1, Coro1a, Crisp4, Cryba2, Csf3r, Csrp3, Cst7, Ctcflos, Cutal, Cxcl1, Cxcl3, Cxcl5, Cxcr3, Cyb5r2, Cyfip2, Cpn1, Cyp2c29, D17H6S56E-5, D930043N17Rik, Dct, Ddx11, Defb15,
Dennd1c, Depdc1b, Dmrt1, Drc12, E130114A11Rik, Ear1, Ear10, Ear3, Ear7, Ebi3, Enox2, F10, F2, Fbxw16, Ffar4, Fgf20, Foxf1, Fthl17a, Gipc2, Gldc, Glipr1, Glt6d2, Gm10143, Gm10248, Gm12367,
Gm15246, Gm15787, Gm20740, Gm21814, Gm36723, Gm3893, Gm5347, Gm9615, Gpr160, Gpr176, Gpr34, Grm1, Gzma, H2-Aa, H2-DMb1, H2-Oa, H2-Q8, H2-T13, Hcar2, Hcrtr1, Hdgfl1, Hk3, Hoxa1, Hspb7, Htr2b,
Ibsp, Ifi44, Ifnlr1, Igk-V4, Ikzf1, Il18r1, Il1b, Il27ra, Il2rg, Irx3, Itgam, Kcnk12, Klra8, Klrb1b, Klrd1, Krt35, Krt88, Krtap22-2, Lce1e, Lcp2, Lefty2, Lgr6, LOC100047044, LOC102632160, LOC102633042,
LOC102635020, Lpar6, Lrrc25, Lrriq4, Lrrtm1, Ltb, Ly6d, Mefv, Mhrt, Mirt1, Mki67, Mlph, Mmp13, Mmp19, Mrgprg, Ms4a13, Ms4a5, Ms4a8a, Msgn1, Musk, Myh6, Myh7, Myl2, Myl7, Myo1g,
Myom3, Naip2, Nanog, Napsa, Nat8l, Neurl3, Neurod1, Neurod4, Nfkbiz, Nkg7, Nkx6-3, Npr3, Nr0b2, Ntsr1, Nxpe5, Oas1b, Optc, Or10d4b, Or10u3, Or14j3, Or1e23, Or1f12, Or1n1b, Or1p1c, Or2a51,
Or2d36, Or2j6, Or2w2, Or4a70, Or4a75, Or4c11c, Or4c58, Or4d11, Or4f15, Or4g16, Or52ad1, Or52e19b, Or52h9, Or5g27, Or6c205, Or6c209, Or6c2b, Or6c8, Or8c16, Or8i2, Or8k28, Or8k33, Or9g8, Parpbp, Pate5,
Pbk, Pbp2, Pcdhb9, Phox2a, Pilrb1, Pimreg, Pirb, Pklr, Plcxd1, Plekhg6, Pnma8b, Ppp1r3g, Prc1, Prl8a6, Prl8a8, Prnd, Prss8, Psat1, Psrc1, Ptafr, Ptpn7, Pth, Rab11fip1, Rab44, Ren1,
Ren2, Retnlg, Rgs1, Rgs18, Rhox9, Rln1, Rnase2a, Rnase2b, Rnase6, Rspo3, Rtbdn, S100a8, S100a9, Sack1a, Samd15, Samsn1, Sapcd2, Scart1, Scg5, Sell, Selp, Septin1, Serpina3i, Serpina3n, Serpinb8,
Serpini2, Sgk2, Shcbp1, SIGLEC5, Siglech, Sim2, Sirpb1b, Ska3, Slamf8, Slc10a1, Slc15a3, Slc18a1, Slc1a4, Slc22a1, Slc22a7, Slc2a6, Smlr1, Socs3, Sorbs2os, Sowahd, Spaca5, Spaca9, Spata31d1e, Spib, Spmip11,
Srsf19, Sspo, Stpg1, Tas2r130, Tas2r140, Tecrl, Tex11, Tex19.1, Tfcp2l1, Tfrc, Timp1, Tlr1, Tlr5, Tmem125, Tmem132e, Tmem169, Tmem45b, Tmem74bos, Tmigd1, Tnf, Tnfrsf17, Tnk1, Tnnc1, Tnni1, Tnnt1,
Lcp1, Trbv1, Trpm2, Ttr, Ubxn10, Ucp1, Vax1, Vmn1r-ps103, Vmn1r13, Vmn1r199, Vmn2r3, Vnn1, Vstm2b, Wasf3, Wdr93, Wfdc17, Wnt16, Zc3h11d, Zfp558, Zkscan2

Down-regulated or lower (205):
Cdh17, Dppa3, Ube2u, Zfp607b, Plac8l1, Vmn1r41, Gm6639, Rbbp6, Hsd11b2, Ugt2b1, 6030440G07Rik, Or8u8, Or5p70, Usmg2, Sult1c2, Or5p1, 1700041B01Rik, H1f6, Zyg11a, Gpc5, Speer4d, Fam120c, Slc25a25, Ucn, Slc5a2,
9130227L01Rik, A130009I22Rik, Dlx1, Or7g31, Or10x4, H2-M10.4, LOC624549, Syt13, Utp14b, Mageb16, Fgf17, B830004H01Rik, Vmn1r148, B930068K11Rik, Glra1, Or5g29, Crb2, Mlc1, Wdr64, Or10j3b, LOC102633867, Xlr3c, 4921527H02Rik, 4930452L12Rik, 1700052I22Rik,
Pnmt, Nr2e1, Plekhd1os, Dkk1, Gdf11, Prss21, Sycp3, Klra22, BC022713, Amd2, Svs5, Erfe, 6030422H21Rik, 4930535F04Rik, Gjd4, Dnase2b, P2ry12, Adcy8, Or7g35, LOC102632645, Eno4, Or4k51, Tacstd2, Myt1, Elf3,
Avp, Slitrk1, Or10ag53, Gsta3, Alkal2, Calm4, Krt71, Vmn1r32, 9530083O12Rik, Naip1, Corin, 2010320O07Rik, 5430427M07Rik, Or52x1, 1700026D11Rik, Or8k41, Rprm, Aadacl4fm1, Armh2, 5830420C07Rik, A630072L19Rik, Foxn4, Slc30a3, Lep, D230021J17Rik,
Nkpd1, Pnpla3, Adgrf2, Mptx1, Capn11, Myo5c, Nlrp4f, Or5ac21, 3021401L19Rik, Slc22a19, Cdh23, Zmynd10, LOC102639102, Gm2861, Otop1, 6430550D23Rik, Fbxl12os, Cnr1, Hyls1, Orm2, Iyd, 4932414J04Rik, Drd1, Fam181a, Lmln,
Slc44a4, Slc17a1, Orm3, Lce1h, Tdrkh, Map3k7cl, Fat2, Or4a74, Atoh7, Neu2, Irgc, Chst5, Tns4, Glra2, Nlrp4a, Myh13, Or7h8, Kcna4, Or2r11, 1700001N15Rik, Upp2, Vmn1r230, Scd1, Or4d6, Pudp,
Or5b120, Thumpd1, Or10d4c, 4931419H13Rik, A330041J22Rik, Ciart, 8030476L19Rik, Or6c5c, Magef1, Rtp2, Crxos, Or1j12, Mslnl, Pabpc6, A830021M18Rik, Cfap95, Dlx6, Katnal2, St6galnac1, Kcnb2, Aldh3a1, 8030498B09Rik, 4930403O15Rik, Tspear, Rel,
Cpa5, D030020J04Rik, A830019P07Rik, Alx1, 1700016B15Rik, Dppa1, 4930557B06Rik, Ovch2, Ralgapb, Npy6r, Rnf133, Cntnap5c, Agr2, C330026H20Rik, Gpr26, 2300002M23Rik, Stk25, 1700020N18Rik, Gbx2, Uts2b, 2900017G11Rik, Tll1, 9330154J02Rik, Six2, 1700010N08Rik,
Fimp1, Or7g21, Lgals2, Or52d1, Gm4793

Set: Akt1 knockout mouse GSE39699 sample 1977
Study: GSE39699
